Gene list: Triclosan_NCI-H460
Species: Homo sapiens
Database: Harmonizome dataset Tahoe Therapeutics Tahoe 100M Perturbation Atlas
Description: Triclosan perturbation in NCI-H460 cell line (Tahoe Therapeutics)
Set type: drug perturbation
Association: gene-drug perturbation associations by differential expression of gene following drug perturbation
Measurement: gene expression by RNA-seq

Increased expression (100):
HSP90AA1, RPS12, PM20D1, RPS3, VCL, RPS6, ADARB2, RPL26, RPL9, HSP90AB1, ZSWIM6, KYNU, SMOC1, INTS6, TPT1, DST, MT2A, CENPF, RPL37A, SH3KBP1, CALM1, RPL11, DNAJC5, PSD3, NPM1,
PRELID2, EIF3A, PDLIM5, RPS2, RACK1, ATP1B3, EXT1, NAP1L1, RPS8, HNRNPA2B1, MYL6, WWTR1, RPL23, CALM2, SET, CREB3L2, FBXL7, GOLGB1, NRXN3, RAD51B, RPS17, CHD1, RBBP6, ZMIZ1, AADAC,
BZW1, CTIF, EPC2, GPC6, OGDH, ATP5F1E, ACTG1, KRT19, HNRNPC, TOP2A, PRKN, LAMB4, RPL7A, IRS2, NTSR1, ENO1, TUBB4B, NCAPG2, SERPINE1, ENO2, RPL31, RPL37, TRAPPC9, RPL30, ADARB1,
HSPA8, C6orf62, MRPS35, NFE2L1, DGKI, POTEF, BBS9, MACROD2, DUSP4, TLE4, NUCB2, CAVIN1, GLCCI1, ALCAM, CTNNAL1, PMEPA1, FERMT2, RABGAP1L, SUPT16H, UCHL1, SQSTM1, ANGPTL4, SLC9A1, RPL21, RPS26

Decreased expression (100):
NAMPT GAPDH FN1 CDH11 TXNRD1 HSP90B1 EFNA5 HSPA5 PDE4D EPB41L3 GDA CXCL8 SMYD3 NALF1 ELL2 VIM PTPN12 ADAMTS6 PABPC1 PDE10A IGFBP3 TFPI2 CYP1B1 TRIO SLC7A2
CD55 SPOCK1 CANX FTH1 RTN4 DGKD ESYT2 SPAG9 RBMS3 SLC39A8 FNDC3B LIMCH1 TGFBI RPL35A RASSF8 AGAP1 RBPJ TMSB10 FTL PLCB1 S100A6 MFF SLC7A11 SLC2A3 SCD
MKLN1 TTC28 PTGR1 SEMA3A RPS23 TMX4 ASH1L P4HA1 ZC3HAV1 PDIA3 RPLP1 COL5A2 MAP3K2 SOD2 USP3 PGK1 HNRNPU SOX4 MAP3K20 BIRC6 NPEPPS TBXT IL6 FAM13A ZEB2
TPD52 HLA-B ZBTB38 MXI1 SRPK2 CTSL MAP4K4 AVL9 WDR45B PDIA6 NBAS BCAS3 PITPNC1 CSGALNACT1 ZMYND8 OGA ERO1A RBM39 IGF1R ADGRD1 CHD1L CNOT2 PBX1 ABLIM1 TM4SF1
